Set: GSE236228 0 V 1 PENFLURIDOL HUMAN
Species: Homo sapiens
Database: Enrichr library RummaGEO DrugPerturbations 2025
Study: GSE236228
Set type: genes differentially expressed after treatment with a drug or compound
Resource: https://rummageo.com/

Up-regulated or higher (849):
USP36, IFNLR1, ANK1, MOV10L1, RPS6KL1, CBX6, REPIN1, CRTC3, PPP3CA, GTPBP2, CCDC9, SLC35F6, ZC3H7B, MAPKAPK2, BAHD1, ACOT4, SLC25A25, TIMM44, MLLT6, DTX2, IL1RN, TLE2, METAP2, NFKB2, FLNC,
PDLIM3, ZPR1, MAST2, TNF, AJUBA, RUSC2, HAGHL, YARS1, DUSP13A, PELO, FAM25G, ADGRA2, KIF1A, KIAA0513, SH3BGRL, PRSS58, DNAJC14, ATOSB, LSM14B, SOX17, SLC39A11, NR4A1, ACD, VPS37C, SACK1G,
CHAF1A, RARA, SPPL3, SYT7, SPTB, BRD1, PPP1R18, MBD1, CDC42EP1, KCNH2, KCTD11, PKD1, EHBP1L1, CLCN6, MID2, ERFL, ABHD4, RAB43, JUN, MEF2D, MYO19, ATP8B2, TICAM1, TNFRSF10B, CCNO,
PCGF1, CSF1, SH2D5, ZFP64, IL32, UPP1, ITPKB, GOLGA2, MMP10, SAMD4B, RGS11, PPFIA3, TOM1L2, KCNJ11, ZNF696, ACSS1, MMP14, STRIT1, PPP1R9B, CACNA2D2, SAPCD2, CYP4F11, WRNIP1, L3MBTL4, H1-0,
HRK, SPSB1, ARHGEF2, DDIT4, TCEA3, SERPINF1, RGS16, SLC35E1, ZNF174, SEMA3B, CCDC33, RP9, GPR173, TMC4, KLF15, IER2, RILPL1, EPOR, DOC2B, ABHD15, HSPA1B, ULK1, RASA4B, TMEM214, YIPF2,
GUSB, AKAP17A, SCFD2, KIFC3, SETD1A, SLC47A2, HSPA6, LARP6, SPOCD1, AKNA, ZFPL1, TRIM8, POLR3E, PCSK9, RAPSN, HELZ2, CROCC, YIF1A, FHIP1B, KDM6B, SLC3A2, TBC1D20, DOT1L, G0S2, ISCU,
TJAP1, IER3, TMEM39A, N4BP3, CREB5, IKBKB, AEBP1, BEST1, IL4R, SLC10A3, ASB1, HLA-DMB, DCUN1D3, MZF1, DHX38, MED26, ATXN2L, SMAP2, GPRC5A, CBFA2T3, GNB5, AARS1, PER1, KRT80, ABCF1,
SLC1A5, CC2D1B, CHST2, HMOX1, ULBP2, TSLP, RHOBTB2, DRC4, NFASC, NR1D1, ATN1, NECTIN4, C6orf47, BHLHA15, SMOX, TTC39C, PLEKHF1, CD68, NANOS3, DNAJB5, KIF1C, TOX2, TMEM191B, SLC25A42, ELL,
AP3D1, DNPEP, STK4, EOLA1, TECPR2, AP5B1, SLC2A7, ZFAND3, DNAAF8, ITFG2, STK40, FBXO27, HCN3, MOCOS, KSR1, CSF1R, MED29, DPP9, PGPEP1, ZNF276, ARID3B, ASNS, ESRP2, IGF2R, GADD45A,
LONP1, TRIM65, MON1B, CERK, JMJD6, ZC3H18, GRB2, BUB1B-PAK6, IL17RA, PABPC1L, CEBPA, SYT17, CARS1, ACAP3, SEMA7A, CYP1A2, MEGF8, GADD45G, SLC37A2, TTLL11, ZMYND15, GCC1, SULF1, LGALS3, SLC7A5,
FAM131A, CXCL8, ALKBH5, TNFRSF10A, UPK1A, LEMD2, SCARF2, OSCAR, BICRA, VASH1, MKNK2, RXRA, CCDC85C, TM4SF19, NIBAN1, ATF3, FLCN, COG1, CHFR, HKDC1, ARHGEF18, PLEKHH3, MKRN2OS, CELSR3, ASPHD1,
BEX2, PIM3, IRF9, DHDDS, KLHL33, CHMP7, SACK1E, NCKAP5L, TADA2B, PLEKHG4, STX4, C1D, PRKAB1, FAM89A, ANGPTL4, NOTUM, PXDC1, GLIS2, QSOX2, SIN3B, RFLNB, CYSTM1, MAX, FAM43A, THEMIS2,
IL20RB, UPF1, CBARP, ZNF865, DUSP8, GIGYF1, STK35, ZNF316, OSGIN1, STAT2, PRSS22, CSTA, RECQL5, TRIM35, MED10, PHF1, TXLNA, DNAJB2, SF3A1, CHST6, SLC25A29, EDC3, LDLR, EMP3, KIF21B,
BSDC1, MTHFD1L, NKIRAS2, EEF1A2, EEIG1, PRX, RRP12, PHF2, ADM2, SLC43A1, ILRUN, OVOL1, RAB11FIP5, TREML4, UAP1L1, RTL10, UNC5B, KLHL36, NPHP4, SLC1A4, CASKIN1, TRIM16, SERPINA5, MAU2, VAMP2,
DMBT1, HCCS, PPP1R26, CCDC200, ZFP36, PLEKHG3, RPRM, DENND1C, LOC102724560, IFFO2, PLIN4, SHB, RBCK1, WARS1, ZNF384, ICAM5, MAPKBP1, DNAJA3, PLK3, GPR3, MYO18A, DUSP9, GORASP1, PRPH2, LAMP3,
TMEM63C, FBLIM1, PCBP1, NUPR1, ZNF496, ZER1, KCNJ14, MYO9B, RAB3D, CBX4, TRNP1, GFI1, SLC7A8, SPHK1, LRRC47, TMEM184A, OBSCN, SLC6A9, BRICD5, GDAP1L1, PMM2, ENTREP1, SUPT5H, PRR15, RNF157,
DUSP12, ADGRG1, JOSD1, DMRT3, DKK3, TH, PLXNA3, LGI1, TMEM200B, SLC26A11, BET1L, FAM117A, MAT1A, SRRM3, PAF1, ARG2, STT3A, PRAG1, CABP4, TBC1D22B, TPCN1, NFE2L1, RAB24, CLBA1, HES6,
PPRC1, SARM1, PLEC, SFI1, TMEM106A, CXCL3, LLGL1, SNX15, SDC4, AFAP1L1, MGLL, FITM2, SPNS2, STK10, JDP2, ZSWIM9, SRXN1, ERFE, FOXO4, DDIT3, C2CD2L, POLR3D, TSKU, HBEGF, ATF4,
MAGEH1, SLC25A23, DERL1, TRIM56, RELB, CATSPERH, TOM1, MAPT, SHISA2, NDRG1, GOSR2, DACT3, LAMA1, MYADM, MLLT1, CACNA1B, EFNB3, GRAMD4, NUMA1, RAB3IL1, MAGEF1, CPSF7, DENND4B, NEURL4, SEC13,
KCNK6, NKX2-8, CAMTA2, KDM4B, ZNF526, BICDL1, CCDC142, ZNF263, RAB3A, DLGAP4, KLHDC7B, IL23A, CHAC1, EGR1, MAFG, TBC1D25, ZNF77, FBH1, ODF2, CD163L1, WDR62, CEBPB, CEP170B, SLC35A2, GPNMB,
MFN2, TRIB3, EBI3, SLC45A3, TERT, ZNF513, ARID3A, GPRIN2, RINL, TNFSF9, FAM149A, MLXIPL, C19orf12, MCAM, STK24, RNF19B, MNT, ARF4, TMEM127, EML2, TSSK6, GPT2, ACAP1, TMEM151A, RPS6KA2,
FBLN7, CHRNB1, FBLL1, TLNRD1, SNX33, ADCY9, DENND2A, GCN1, NAB2, TNRC18, TM9SF4, GOLGA3, NAT16, TMEM129, RUNX3, GTF2IRD1, C6orf132, COPG1, JADE2, TNFRSF9, OR4D1, SLCO4A1, RGS20, FAM20C, PITPNM3,
ACOD1, ALAS1, PLD6, AMIGO1, TMIE, LRRC59, SP2, RNF166, IRF7, E2F4, SRPRB, ARHGAP33, CRTC2, DMGDH, ABLIM3, CTDP1, ZSWIM8, PDGFRL, MTSS2, LMNB2, INPP1, TIMM10B, FGF21, ZNF746, ALS2CL,
CSPG4, PLXNB3, SQSTM1, PVR, IL10RB, GFY, HES4, CTIF, LYPD4, LRRC3, HYOU1, GAB2, SCMH1, PALM3, P4HA2, MPPE1, MBD6, FOSL2, POLGARF, CNOT12, KLHL21, PLAU, ZNF646, SCARF1, NOL6,
TPRA1, LAMA5, ATG16L1, STIMATE, SEC16A, ASAP3, KRABD3, CRY2, SGCG, VAV2, MAP3K3, ST3GAL1, GDF15, FYRD1, FUT3, GPSM1, IRF2BPL, DUSP5, FOSL1, KCTD13, RSAD1, KNDC1, NFKBIA, ZNF319, CHPF2,
MED8, TMPRSS3, RNASEH2A, RAPGEF1, DMRTA2, PILRB, ATP2C2, ADGRL1, KCNG1, FBXL16, KLHL30, WHRN, TEAD3, GRB10, INPPL1, ZBTB4, AKR1C3, MLXIP, KLHL35, TRIM39, AXIN1, NOMO3, NKX6-1, HOXB6, MAN2A2,
ADAP2, PPP1R13L, TFIP11, FAM246C, ADAMTSL5, TBC1D9B, GPR157, AGAP2, DUSP4, CCDC163, ATG13, PI4K2A, MARS1, CAMKK1, ICAM1, PRRC2A, CDC42BPG, RETN, TOX4, ELF4, MID1IP1, RIPOR1, SZT2, HOXB9, STK32A,
ZBTB22, PERM1, CLK3, BRD4, SAMD11, TMEM203, PISD, AGFG2, CHGA, SLC39A7, PARP6, MARK2, ANKZF1, MPC1, DGKQ, RGS3, TMEM268, KMT2B, FOXO6, JMJD7-PLA2G4B, HSPG2, RASAL3, GAK, UBE2G2, SYPL2,
NCOR2, FUT1, SELENOS, C11orf24, MRNIP, TFE3, PNMA6A, EIF1AD, ANKS3, MAFF, STC2, WIPF3, DPAGT1, LAMB3, KHNYN, CTTN, CYP1A1, FEM1C, SMCO4, SEPHS2, PPP2R5B, TAC4, ITPR3, CCDC9B, MVP,
PDE9A, ZNF503, TAPBP, GNG7, LHX5, GHITM, CLDN15, C22orf23, PCBP2, YKT6, ZNF641, BCL2L2, KDM5C, ARFGAP1, CASZ1, AKAP8L, ABL1, ARHGEF4, TMEM44, JUND, ARIH2, SREBF2, TUBB2B, FMOD, MYCL,
SYNE3, SLC7A1, LIF, GOLT1A, ARF6, SF3B2, SESN2, MYBBP1A, SLC6A12, PKDCC, PIEZO1, AKAP8, RRBP1, PTPRS, TUFT1, COQ10A, COL6A1, ZNF598, BICDL2, SARS1, HMGXB3, PLCXD1, GALNT6, TOR1B, CASKIN2,
PDE4A, IQSEC2, KCNC4, NAT9, WIPI1, ASCC2, FAM53B, PPP1R15A, VEGFA, ARHGEF5, ARHGEF40, ZNF740, ZNF34, CPZ, TRAPPC12, ENO2, IGHMBP2, NTN1, EIF1, FTH1, RMDN3, ARHGAP39, CNOT3, CCNP, DHX16,
SLC66A1, PCK2, INHBE, CSRNP1, WASF2, TUBGCP6, LZTS3, SCN4A, FIBIN, KIF7, TCF7L1, GPR83, NOMO2, SYVN1, TOP3A, BCR, SIAH2, RAB6B, SERPINE2, PDGFB, NSUN4, BRF2, RORC, ARL8A, NDST2,
TP53I11, CFAP74, NCK2, PIP4P2, ANO8, NYAP1, MAPK8IP3, SGSH, AMHR2, POFUT2, TNFRSF14, HERPUD1, TIMP2, SRPRA, IGFALS, LAMP1, NLRC5, TSC22D3, TTC9C, GABARAPL1, GNA11, SERPINE1, SNPH, B3GNT9

Down-regulated or lower (262):
ACOT9, ACSBG1, ADH1B, ADH5, AK7, ALDH7A1, ALG8, ALPK2, ANGPTL1, ANP32A, ANXA2, AP4B1, APCDD1, APOL4, ARHGDIB, ATP1A2, ATP1A4, ATP8B4, AZGP1, BCL2L15, BEX3, BMPR1B, BOC, BOLA3, BRINP3,
BZW2, C10orf143, C1QTNF3, C5orf63, C6orf52, CACNA2D4, CASQ1, CBR4, CCBE1, CCNB1, CD59, CD69, CDC25C, CEMIP, CENPW, CETN2, CFAP144, CFAP263, CFAP47, CFAP61, CFHR3, CHRM5, CHRNA5, CIMAP3, CLDN11,
CLDN2, CNTNAP2, CPEB1, CPLX2, CTSC, CXCR4, DDC, DDIT4L, DECR1, DHRS2, DISP2, DNAH12, DNAJC15, DNALI1, DNASE1L3, DYNLL1, ECI2, EEF1AKMT1, EFR3B, ENTPD3, EPHA3, ERP27, EXO5, EXOG, FABP5,
FAIM2, FAM170A, FAM240A, FAM32A, FAM81B, FGFBP1, FKBP1C, FOXJ1, FRG2, FUS, GLUL, GNG11, GPR85, GRIN3A, GSTA1, H2AC6, H2AZ1, H2AZ2, H2BC12, H2BC4, H3-3B, H3C7, H4C15, HADH, HAP1,
HDAC8, HENMT1, HMGB3, HMGCS2, HMGN2, HNRNPM, HOXA7, HSBP1, HSP90AB1, HSPA8, HSPE1, ITGB3, ITIH5, JPT2, KARS1, KCNA1, KCNE3, KCNJ1, KCTD14, KHDC3L, KLLN, KRT3, KRT5, KRTAP11-1, LEFTY2,
LTA4H, LUC7L, LYPLAL1, MAGEB4, MAOB, MAP2K6, MARCHF4, MARCKSL1, MAT2A, MED11, MEOX1, METTL3, MICOS10, MOGAT2, MORN2, MRGPRF, MRPL40, MRPL51, MRPL9, MRPS23, MTMR7, NCKAP5, NDUFB4, NDUFB6, NDUFC2,
NDUFS5, NDUFV2, NEK1, NELFCD, NIT2, NMNAT2, NMU, NONO, NRARP, NUDT5, NWD1, OLFM4, OXTR, PADI2, PAIP2B, PARK7, PARVA, PCDH17, PCDHB3, PCLAF, PCYOX1L, PDE7B, PDHB, PDZK1, PFDN1,
PLCE1, PLPPR5, PLXDC1, PLXNA4, PPIA, PPIAP40, PRAC2, PRAME, PRPF38A, PTMA, PTTG1, PWP1, PYDC1, RAN, RBP5, RBX1, RD3, RDH10, RGS10, RIBC2, RPA3, RPL23A, RPL26L1, RPL36AL, RRM2,
RSPH1, RSPH4A, SCUBE3, SDK2, SEC14L5, SEPTIN6, SERF1A, SERF1B, SKP1, SLC15A2, SLC16A2, SLC25A21, SLC26A7, SLC38A1, SLCO2B1, SNRPD3, SOAT2, SPOCK2, SRD5A3, SRP14, SRSF2, SRSF3, SRSF6, SRSF7, STEAP1B,
STMN1, STMP1, SULT1A1, TECTA, TGFB3, TIPE2, TIRAP, TM2D2, TMEM97, TMPRSS2, TMSB15B, TMX4, TPGS2, TRIAP1, TRIM43B, TTC12, TXNDC15, UBE2L3, UBE2T, UBXN10, UFC1, UMPS, UTP14A, VDAC1, VSNL1,
XAGE2, XG, XRCC6, ZCCHC12, ZNF185, ZNF225, ZNF267, ZNF280A, ZNF488, ZNF572, ZNF589, ZWINT
